Organism: Homo sapiens
Source: Harmonizome dataset LINCS L1000 CMAP Signatures of Differentially Expressed Genes for Small Molecules
Set type: small molecule perturbation
Association: gene-small molecule associations by differential expression of gene following small molecule perturbation
Measurement: gene expression by L1000 assay

Increased expression (17):
ABCC5, ACTA2, ADH1B, C3, CYP1B1, EFEMP1, GLUL, MSMB, MUC1, MYL9, NEAT1, NEDD9, PDZK1IP1, SLC2A10, TIPARP, TSC22D3, TSPAN1

Decreased expression (19):
- TKTL1 (transketolase like 1)
- H4C3 (H4 clustered histone 3)
- RND3 (Rho family GTPase 3)
- CLC (Charcot-Leyden crystal galectin)
- DUSP6 (dual specificity phosphatase 6)
- AMIGO2 (adhesion molecule with Ig like domain 2)
- TLR4 (toll like receptor 4)
- PFKP (phosphofructokinase, platelet)
- EFNB2 (ephrin B2)
- RGS2 (regulator of G protein signaling 2)
- TRBC1 (T cell receptor beta constant 1)
- MMP12 (matrix metallopeptidase 12)
- GUCY1A1 (guanylate cyclase 1 soluble subunit alpha 1)
- BNIP3 (BCL2 interacting protein 3)
- FOSL1 (FOS like 1, AP-1 transcription factor subunit)
- 1060P11.3
- IGFBP3 (insulin like growth factor binding protein 3)
- ARL4C (ARF like GTPase 4C)
- ZNF586 (zinc finger protein 586)

Gene set: BRD-K00088062_Tpl2_HCC515_24.0_h_40.0_um
